Organism: Homo sapiens
Source: Harmonizome dataset NIBR DRUG-seq U2OS MoA Box Gene Expression Profiles
Set type: drug perturbation
Association: gene-drug perturbation associations by differential expression of gene following drug perturbation
Measurement: gene expression by RNA-seq

Increased expression (9):
- RPL28 (ribosomal protein L28)
- PPDPF (pancreatic progenitor cell differentiation and proliferation factor)
- PHPT1 (phosphohistidine phosphatase 1)
- RPL18A (ribosomal protein L18a)
- RPS18 (ribosomal protein S18)
- RPL35 (ribosomal protein L35)
- RPL36 (ribosomal protein L36)
- BLVRB (biliverdin reductase B)
- SH3BP4 (SH3 domain binding protein 4)

Gene set: AF-06-ME04_0.1uM
Dose=0.1uM, Tecalcet, Calcium-Sensing Receptor (CaSR) Agonists targeting CASR (Novartis, 158797)
Link: https://pubchem.ncbi.nlm.nih.gov/compound/158797
